# Schizophrenia C0036341 human GSE12649 sample 261

Organism: Homo sapiens
Source: Enrichr library Disease Perturbations from GEO
Set type: genes differentially expressed in disease samples or models against controls
Resource: http://www.ncbi.nlm.nih.gov/geo/

Up-regulated or higher (358):
ABHD17A, ACSL3, ACTB, ACTG1, ACTR10, ADD3, AGAP1, AGT, AHCYL1, AK5, AKTIP, ALDH6A1, ALDOC, ANK3, ANKMY2, APLP1, ARID5B, ARL6IP1, ASTN1, ATP1A1, ATP1A2, ATP5IF1, ATP6V1E1, ATP6V1F, ATP6V1H,
ATP9A, B3GNT1, BASP1, BEX1, BEX3, BEX4, BIN1, BLCAP, C14orf132, CACNB4, CALM1, CALM2, CAMK2N1, CAMKV, CAMLG, CARTPT, CCDC92, CD63, CDK5RAP3, CHCHD2, CHN1, CHST1, CIAO2B, CIRBP, CIT,
CLDND1, CLU, COPG2IT1, COX7A2L, CPE, CPEB1, CRYAB, CSRNP3, CSTB, CSTPP1, CTBP1, CYP46A1, DDN, DDX24, DEAF1, DIPK1A, DKK3, DPP6, DYNLL1, DYNLRB1, DYSF, EEF1A1, EEF1A1P9, EEF1G, EEF2,
EFHD1, EIF1B, EIF3CL, EIF3E, EIF3H, EIF4A2, EIF4H, ENC1, ENO2, EPHX1, ERC2, ETNPPL, FABP7, FAM107A, FAM3C, FBXO7, FGF13, FKBP1B, FOXO3, FTH1, FTL, FXYD6, GABBR2, GABRB1, GAS7,
GCC2, GET1, GFOD1, GGNBP2, GLUD1, GLUL, GMFB, GNAS, GOLGA8B, GOT2, GPD1L, GPM6A, GPM6B, GRIA2, GSTM3, H3-3B, H3P6, HADHB, HERC1, HIF1A, HIGD1A, HILPDA, HMGB1, HMGN1, HMGN2,
HNRNPA1, HNRNPC, HNRNPK, HPCAL1, HPF1, HPRT1, HSP90AA1, HSPA2, HSPB8, HTRA1, IFITM2, IFITM3, IMPA1, IPCEF1, ITPKB, KBTBD11, KIF3A, KLHL2, KPNA3, KRAS, LAPTM4A, LDOC1, LIPA, LMBRD1, LMO3,
LOC100505584, LOC399491, LRIG1, LRRTM2, LY6H, MAL, MAOB, MAP1B, MAPT, MARCHF2, MARCKSL1, MATR3, MDH1, MEF2C, MLLT11, MOBP, MORF4L2, MPHOSPH6, MRTFB, MSMO1, MT1E, MT1H, MT1HL1, MT1X, MT2A,
MT3, MZT2A, NACA, NAP1L2, NAP1L3, NBPF10, NBPF15, NCAN, NCOA4, NDRG1, NDUFS5, NGRN, NISCH, NLRP1, NOMO2, NPIPA1, NPIPB5, NRN1, NSA2, NTRK2, NUCKS1, NUCLEOLIN, NUDT11, OMG, OXCT1,
PABPC1, PAIP2B, PAPSS1, PCDH9, PCNP, PDZD2, PEG10, PEG3, PFDN5, PFN2, PHYHIP, PIK3R1, PIP4K2A, PITPNB, PJA2, PKD1P1, PLPP3, PMP22, PNMA8A, POLR2G, PON2, PPIA, PPP3CA, PRKAR2B, PRRC2B,
PSAP, PSAT1, PSD3, PSMD10, PSMD14, PTPRK, PTPRZ1, RAB5A, RAB6B, RAB6C, RAC1, RALYL, RAP2A, RASA1, RBFOX1, RGCC, RGPD8, RHOB, RNF103, RNF38, RPL10A, RPL12, RPL13A, RPL15, RPL17,
RPL19, RPL23, RPL24, RPL27A, RPL28, RPL3, RPL30, RPL31, RPL32, RPL36AL, RPL37A, RPL39, RPL4, RPL5, RPL6, RPL9, RPLP1, RPS12, RPS15A, RPS16, RPS17, RPS18, RPS19, RPS2, RPS23,
RPS24, RPS25, RPS26, RPS27A, RPS3, RPS3A, RPS4X, RPS7, RPSA, RTL8C, RTN1, RTN3, SARAF, SATB1, SCG5, SCN3B, SCRG1, SCRN1, SDCBP, SEC31B, SERINC1, SERPINE2, SGK1, SH3BP5, SH3GL2,
SH3GL3, SHFL, SHTN1, SLC17A7, SLC1A3, SLC9A6, SLIT1, SNAP91, SNCA, SOD1, SPARCL1, SPCS2P4, SPOCK1, SRP14, SRP9, STMN2, SYT1, TCEAL4, TERF2IP, TM2D3, TMA7, TMSB10, TMSB4X, TMT1A, TOMM20,
TRMT5, TSC22D1, TSPAN13, TSPYL1, TUBA1B, TUBA1C, TUBB, TUBB2B, TUBB4B, TXNIP, U2AF1, UBE2E1, UBQLN2, UGP2, USP11, USP6, VPS35, VPS4B, VSNL1, WASF1, WBP2, WDR45B, WDR47, XPO1, YTHDF1,
YWHAB, ZBTB16, ZIC1, ZMIZ1, ZNF148, ZNF160, ZNF536, ZNF611

Down-regulated or lower (242):
A2M, AARS1, ABCG2, ACTR1B, AHSA1, AKAP12, ANXA6, AP2M1, APBA2, APOD, APOLD1, ARF3, ARNT2, ARPC5L, ARPP19, ASNS, ATF4, ATP1B3, ATP2A2, ATP2B2, ATP5F1A, ATP5F1B, ATP5MC3, ATP6AP1, ATP6V0C,
ATP6V0D1, ATP6V1B2, B2M, BAALC, BSCL2, CA11, CA2, CABP1, CAMKK2, CANX, CCK, CCL2, CCL8, CD74, CDIPT, CDK5, CFL1, CKB, CLSTN1, CNP, COX5B, COX7A2, COXFA4, CRH, CRYM,
CST3, CTSH, CXCL10, CXCL14, CXCL8, CXCL9, CYB5R3, DAAM2, DBNDD2, DCTN2, DENND5A, DGKZ, DHX15, DLD, DNAJA1, DUSP1, DUSP6, EFR3A, EIF1, EIF3K, ENSA, EPAS1, ETV5, FBXO9, FEZ1,
FOS, GAD1, GAPDH, GARS1, GBP1, GFAP, GNG3, GPX4, GRAMD1B, GRIN2A, GRM3, GTF2IP1, GUK1, HERC2P9, HERPUD1, HINT1, HIVEP2, HK1, HLA-A, HLA-B, HLA-C, HLA-DRB1, HLA-DRB3, HLA-DRB5, HOMER1,
HPCA, HSP90AB1, HSPA1A, HSPA5, HSPA6, HSPA8, HSPD1, HUWE1, ID1, IDI1, IER2, IFI27, IL6, INA, INPP5F, ISG15, ITFG1, ITM2A, ITM2B, JUNB, KCNK1, KIFAP3, KLHDC2, LAMTOR5, LAP3,
LARP6, LDHA, LGALS1, LSM1, MBP, MEA1, METTL9, MGLL, MIF, MIR1244-3, MIR9-1HG, MLF2, MTCH1, MX1, MXRA7, NBL1, NDRG3, NDRG4, NDUFB2, NDUFB4, NDUFS2, NDUFS3, NDUFS4, NDUFV1, NEUROD6,
NHP2, NNAT, NPTX2, NPY, NR3C1, NREP, NRGN, NSG2, NSMF, NUAK1, OLFM1, OPHN1, PAFAH1B1, PAQR6, PFKP, PGK1, PI4KA, PI4KAP1, PINK1, PKM, PLD3, PPA1, PPP1R11, PSMA6, PSMD8,
PTGDS, PTPRO, PVALB, QDPR, RAB15, RCAN2, RFTN1, RGS2, RGS4, RGS5, RPH3A, RPL11, RPL21, RPL34, RPL36A, RPS29, RPS4Y1, RPS9, RRAGA, SARS1, SAT1, SCG2, SELENOW, SERPINH1, SEZ6L2,
SIK1, SLC25A3, SLC25A5, SLC25A6, SLC38A2, SNCB, SNRNP25, SNURF, SOBP, SPRY2, SRGN, SST, STARD7, STMN4, STX1A, STXBP1, SURF1, SYNGR3, TAGLN3, TFRC, THY1, TIMM8B, TM9SF2, TMEM147, TMX2,
TNS3, TOLLIP, TPBG, TRIB2, TUBA1A, TUBB3, UBA1, UBA52, UBC, UQCR10, UQCRC1, UQCRFS1, UQCRH, UQCRQ, VAPA, VIM, YWHAH

Study: GSE12649
